guanethidine-3171
Homo sapiens, Harmonizome dataset CMAP Signatures of Differentially Expressed Genes for Small Molecules

Set type: small molecule perturbation
Association: gene-small molecule associations by differential expression of gene following small molecule perturbation
Measurement: gene expression by microarray

Increased expression (95):
- HOXD9 (homeobox D9)
- PRSS53 (serine protease 53)
- TM4SF20 (transmembrane 4 L six family member 20)
- PPP1R14D (protein phosphatase 1 regulatory inhibitor subunit 14D)
- PDIA2 (protein disulfide isomerase family A member 2)
- MST1L (macrophage stimulating 1 like (pseudogene))
- ANTXR1 (ANTXR cell adhesion molecule 1)
- PDLIM5 (PDZ and LIM domain 5)
- GATM (glycine amidinotransferase)
- PPP1R2C (PPP1R2 family member C)
- IL27RA (interleukin 27 receptor subunit alpha)
- CMAHP (cytidine monophospho-N-acetylneuraminic acid hydroxylase, pseudogene)
- COX6A2 (cytochrome c oxidase subunit 6A2)
- MMP17 (matrix metallopeptidase 17)
- GPM6B (glycoprotein M6B)
- GJB3 (gap junction protein beta 3)
- PLTP (phospholipid transfer protein)
- LMTK1 (lemur tail kinase 1)
- MERTK (MER proto-oncogene, tyrosine kinase)
- H3C6 (H3 clustered histone 6)
- EFEMP2 (EGF-like fibulin extracellular matrix protein 2)
- VENTXP1 (VENT homeobox pseudogene 1)
- NRG1 (neuregulin 1)
- TNFSF12 (TNF superfamily member 12)
- NOVA2 (NOVA alternative splicing regulator 2)
- SYNJ2 (synaptojanin 2)
- FOS (Fos proto-oncogene, AP-1 transcription factor subunit)
- NOS1AP (nitric oxide synthase 1 adaptor protein)
- LAMP1 (lysosome associated membrane protein 1)
- BTG3 (BTG anti-proliferation factor 3)
- NT5M (5',3'-nucleotidase, mitochondrial)
- CACNB1 (calcium voltage-gated channel auxiliary subunit beta 1)
- FOXL2 (forkhead box L2)
- ERC2-IT1 (ERC2 intronic transcript 1)
- LIMK1 (LIM domain kinase 1)
- ANO1 (anoctamin 1)
- ACSL6 (acyl-CoA synthetase long chain family member 6)
- NECAB2 (N-terminal EF-hand calcium binding protein 2)
- GUCY1A1 (guanylate cyclase 1 soluble subunit alpha 1)
- ATPAF2 (ATP synthase mitochondrial F1 complex assembly factor 2)
- CSHL1 (chorionic somatomammotropin hormone like 1)
- PCDH1 (protocadherin 1)
- GSAP (gamma-secretase activating protein)
- DUOX2 (dual oxidase 2)
- RECQL5 (RecQ like helicase 5)
- PKD2L2 (polycystin 2 like 2, transient receptor potential cation channel)
- ACOX1 (acyl-CoA oxidase 1)
- PON3 (paraoxonase 3)
- GPSM3 (G protein signaling modulator 3)
- GFI1 (growth factor independent 1 transcriptional repressor)
- PLEKHS1 (pleckstrin homology domain containing S1)
- PXDC1 (PX domain containing 1)
- BICDL1 (BICD family like cargo adaptor 1)
- CYP17A1 (cytochrome P450 family 17 subfamily A member 1)
- CHRNE (cholinergic receptor nicotinic epsilon subunit)
- HLF (HLF transcription factor, PAR bZIP family member)
- ANPEP (alanyl aminopeptidase, membrane)
- H3C11 (H3 clustered histone 11)
- DMRT1 (doublesex and mab-3 related transcription factor 1)
- MINK1 (misshapen like kinase 1)
- ADAMTS5 (ADAM metallopeptidase with thrombospondin type 1 motif 5)
- TACR1 (tachykinin receptor 1)
- ZNF419 (zinc finger protein 419)
- RYR2 (ryanodine receptor 2)
- ARHGEF11 (Rho guanine nucleotide exchange factor 11)
- SLC52A1 (solute carrier family 52 member 1)
- PLXNC1 (plexin C1)
- KCNAB2 (potassium voltage-gated channel subfamily A regulatory beta subunit 2)
- CPZ (carboxypeptidase Z)
- HLA-DQB1 (major histocompatibility complex, class II, DQ beta 1)
- NEUROD1 (neuronal differentiation 1)
- NYNRIN (NYN domain and retroviral integrase containing)
- JAK2 (Janus kinase 2)
- SERPINB13 (serpin family B member 13)
- ARL4D (ARF like GTPase 4D)
- DOCK4 (dedicator of cytokinesis 4)
- TRPC5 (transient receptor potential cation channel subfamily C member 5)
- GSTA3 (glutathione S-transferase alpha 3)
- PDPN (podoplanin)
- IL1RN (interleukin 1 receptor antagonist)
- CLIP3 (CAP-Gly domain containing linker protein 3)
- LMO7 (LIM domain 7)
- ANK2 (ankyrin 2)
- ARHGAP35 (Rho GTPase activating protein 35)
- TOX (thymocyte selection associated high mobility group box)
- RIN3 (Ras and Rab interactor 3)
- PRODH (proline dehydrogenase 1)
- ADCY9 (adenylate cyclase 9)
- LRRC15 (leucine rich repeat containing 15)
- CASKIN2 (CASK interacting protein 2)
- AP2A2 (adaptor related protein complex 2 subunit alpha 2)
- BGN (biglycan)
- ARHGEF38 (Rho guanine nucleotide exchange factor 38)
- CEACAM7 (CEA cell adhesion molecule 7)
- RUNX1 (RUNX family transcription factor 1)

Decreased expression (100):
- ANKFY1 (ankyrin repeat and FYVE domain containing 1)
- HOXC5 (homeobox C5)
- TUBA3D (tubulin alpha 3d)
- CNNM1 (cyclin and CBS domain divalent metal cation transport mediator 1)
- GMPR (guanosine monophosphate reductase)
- CGREF1 (cell growth regulator with EF-hand domain 1)
- S100A4 (S100 calcium binding protein A4)
- DGAT1 (diacylglycerol O-acyltransferase 1)
- SRD5A3 (steroid 5 alpha-reductase 3)
- STAG3L4 (STAG3 cohesin complex component like 4 (pseudogene))
- KREMEN2 (kringle containing transmembrane protein 2)
- NSD1 (nuclear receptor binding SET domain protein 1)
- GEMIN8 (gem nuclear organelle associated protein 8)
- THRAP3 (thyroid hormone receptor associated protein 3)
- CTC1 (CST telomere replication complex component 1)
- RIBC2 (RIB43A domain with coiled-coils 2)
- LINC00115 (long independently transcribed non-coding RNA 115)
- ADGRE5 (adhesion G protein-coupled receptor E5)
- PTPRCAP (protein tyrosine phosphatase receptor type C associated protein)
- KDM8 (lysine demethylase 8 (putative))
- ITGA10 (integrin subunit alpha 10)
- RNF126P1 (ring finger protein 126 pseudogene 1)
- SERPINA5 (serpin family A member 5)
- PRELID3A (PRELI domain containing 3A)
- CHKB (choline kinase beta)
- MC1R (melanocortin 1 receptor)
- GDAP1 (ganglioside induced differentiation associated protein 1)
- PPIP5K1 (diphosphoinositol pentakisphosphate kinase 1)
- CHRM3 (cholinergic receptor muscarinic 3)
- H2AC14 (H2A clustered histone 14)
- KRT83 (keratin 83)
- LDHB (lactate dehydrogenase B)
- BCL9 (BCL9 transcription coactivator)
- MSI1 (musashi RNA binding protein 1)
- TET3 (tet methylcytosine dioxygenase 3)
- ZNF573 (zinc finger protein 573)
- SMPDL3B (sphingomyelin phosphodiesterase acid like 3B)
- CARD8 (caspase recruitment domain family member 8)
- PIK3R2 (phosphoinositide-3-kinase regulatory subunit 2)
- RAD51B (RAD51 paralog B)
- RNF39 (ring finger protein 39)
- RNF19A (ring finger protein 19A, RBR E3 ubiquitin protein ligase)
- ATAD3A (ATPase family AAA domain containing 3A)
- SYCP2 (synaptonemal complex protein 2)
- CNGB3 (cyclic nucleotide gated channel subunit beta 3)
- PITPNM1 (phosphatidylinositol transfer protein membrane associated 1)
- CD82 (CD82 molecule)
- POLR1B (RNA polymerase I subunit B)
- ANKRD36 (ankyrin repeat domain 36)
- ZNF34 (zinc finger protein 34)
- SRGN (serglycin)
- LRRC61 (leucine rich repeat containing 61)
- DNMT3A (DNA methyltransferase 3 alpha)
- PRKAB2 (protein kinase AMP-activated non-catalytic subunit beta 2)
- NUP42 (nucleoporin 42)
- C14orf93 (chromosome 14 open reading frame 93)
- GLI3 (GLI family zinc finger 3)
- NDE1 (nudE neurodevelopment protein 1)
- GPR87 (G protein-coupled receptor 87)
- ADM (adrenomedullin)
- TCTA (T cell leukemia translocation altered)
- MYL5 (myosin light chain 5)
- ULBP2 (UL16 binding protein 2)
- GPRASP1 (G protein-coupled receptor associated sorting protein 1)
- MAST3 (microtubule associated serine/threonine kinase 3)
- RALGPS2 (Ral GEF with PH domain and SH3 binding motif 2)
- VPS50 (VPS50 subunit of EARP/GARPII complex)
- ZNF432 (zinc finger protein 432)
- KRT13 (keratin 13)
- ACAD10 (acyl-CoA dehydrogenase family member 10)
- C1QTNF3 (C1q and TNF related 3)
- IFT140 (intraflagellar transport 140)
- NUDT18 (nudix hydrolase 18)
- LYZ (lysozyme)
- MPO (myeloperoxidase)
- GSTT1 (glutathione S-transferase theta 1)
- MBTPS2 (membrane bound transcription factor peptidase, site 2)
- FUZ (fuzzy planar cell polarity protein)
- THBS3 (thrombospondin 3)
- RAPGEFL1 (Rap guanine nucleotide exchange factor like 1)
- TSC22D4 (TSC22 domain family member 4)
- NOCT (nocturnin)
- MBNL3 (muscleblind like splicing regulator 3)
- KIF13A (kinesin family member 13A)
- ATAD5 (ATPase family AAA domain containing 5)
- ABCA11P (ATP binding cassette subfamily A member 11, pseudogene)
- GTF2A1 (general transcription factor IIA subunit 1)
- ZNF701 (zinc finger protein 701)
- ZNF442 (zinc finger protein 442)
- PIGZ (phosphatidylinositol glycan anchor biosynthesis class Z (Gwada blood group))
- METTL16 (methyltransferase 16, RNA N6-adenosine)
- RTL10 (retrotransposon Gag like 10)
- OVGP1 (oviductal glycoprotein 1)
- KCNS1 (potassium voltage-gated channel modifier subfamily S member 1)
- SLC20A2 (solute carrier family 20 member 2)
- ZBTB6 (zinc finger and BTB domain containing 6)
- CST6 (cystatin E/M)
- HSD17B11 (hydroxysteroid 17-beta dehydrogenase 11)
- PIP5K1C (phosphatidylinositol-4-phosphate 5-kinase type 1 gamma)
- SLC67A1-AS (SLC67A1 antisense RNA)
